fenbufen-3618
Homo sapiens, Harmonizome dataset CMAP Signatures of Differentially Expressed Genes for Small Molecules

Set type: small molecule perturbation
Association: gene-small molecule associations by differential expression of gene following small molecule perturbation
Measurement: gene expression by microarray

Increased expression (97):
ADAM8 ADAMDEC1 ADORA1 AMOT ATAT1 ATP10B ATP6AP2 ATPAF2 AVPR1B BIRC3 BRINP2 C10orf95 C1orf54 CACNG3 CAMK2G CAPZB CARD10 CCDC40 CD82 CD96 CDK3 COL21A1 CRMP1 CSF1 CSHL1
CSPG5 CYP2C19 DCAF1 DEFA4 DGCR5 DKFZP434C153 DRC3 ECE1 EDN1 EFR3B ELOVL2 EXPH5 FAM149B1 FBN1 FGF18 FLOT1 FN1 FXYD7 GAST GM2A HBB HCRTR2 HEMK1 HERC4 HS6ST1
IGHA1 IL1RAP IL1RN INPP5B KDM5A KLHL22 KRT17 LIMK1 LOC157562 LTA LYZL6 MED16 NEDD4L NIPAL3 NPR2 NPY6RP NR4A1 NR6A1 NUMA1 OBSCN OR3A3 OR7A17 PBXIP1 PDE10A PLXDC1
PRKACA PTPRM RAB3B RAPGEF5 RPS4Y1 SAG SAYSD1 SERHL2 SLC11A1 SLC19A1 SPOCK2 SYNDIG1 TLR1 TMLHE UCP1 WDR62 WNT2B XAF1 XPNPEP1 ZG16 ZKSCAN8 ZNF76

Decreased expression (96):
- LOXL3 (lysyl oxidase like 3)
- EFNA3 (ephrin A3)
- JHY (junctional cadherin complex regulator)
- CLCN6 (Cl-/H+ antiporter 6)
- SORBS3 (sorbin and SH3 domain containing 3)
- GPR27 (G protein-coupled receptor 27)
- KRT9 (keratin 9)
- TUBA3C (tubulin alpha 3c)
- FAM131A (family with sequence similarity 131 member A)
- TBL1Y (transducin beta like 1 Y-linked)
- GRPR (gastrin releasing peptide receptor)
- PACS1 (phosphofurin acidic cluster sorting protein 1)
- HOXC5 (homeobox C5)
- POLL (DNA polymerase lambda)
- BMP10 (bone morphogenetic protein 10)
- SLC44A1 (solute carrier family 44 member 1)
- IL12RB1 (interleukin 12 receptor subunit beta 1)
- MAP3K20 (mitogen-activated protein kinase kinase kinase 20)
- CCDC9 (coiled-coil domain containing 9)
- CAMK4 (calcium/calmodulin dependent protein kinase IV)
- IFNA17 (interferon alpha 17)
- CCP110 (centriolar coiled-coil protein 110)
- DOK2 (docking protein 2)
- H1-4 (H1.4 linker histone, cluster member)
- INPP5J (inositol polyphosphate-5-phosphatase J)
- MMP17 (matrix metallopeptidase 17)
- AXIN1 (axin 1)
- ONECUT2 (one cut homeobox 2)
- SLC5A5 (solute carrier family 5 member 5)
- KLF3 (KLF transcription factor 3)
- GRTP1 (growth hormone regulated TBC protein 1)
- ERCC6 (ERCC excision repair 6, chromatin remodeling factor)
- SLC52A1 (solute carrier family 52 member 1)
- PDPR (pyruvate dehydrogenase phosphatase regulatory subunit)
- LRRC49 (leucine rich repeat containing 49)
- TRAF2 (TNF receptor associated factor 2)
- HNRNPA3P1 (heterogeneous nuclear ribonucleoprotein A3 pseudogene 1)
- FBXL7 (F-box and leucine rich repeat protein 7)
- RPL23AP32 (ribosomal protein L23a pseudogene 32)
- CPNE7 (copine 7)
- RELB (RELB proto-oncogene, NF-kB subunit)
- STIM1 (stromal interaction molecule 1)
- ZFP37 (ZFP37 zinc finger protein)
- ARID3B (AT-rich interaction domain 3B)
- MBTD1 (mbt domain containing 1)
- HOXC4 (homeobox C4)
- BTBD8 (BTB domain containing 8)
- LONRF3 (LON peptidase N-terminal domain and ring finger 3)
- SLN (sarcolipin)
- VASH2 (vasohibin 2)
- PLEKHS1 (pleckstrin homology domain containing S1)
- H4C6 (H4 clustered histone 6)
- MED9 (mediator complex subunit 9)
- GFI1 (growth factor independent 1 transcriptional repressor)
- RECQL4 (RecQ like helicase 4)
- DYSF (dysferlin)
- EGFL7 (EGF like domain multiple 7)
- TRDMT1 (tRNA aspartic acid methyltransferase 1)
- ARHGEF17 (Rho guanine nucleotide exchange factor 17)
- GUSBP3 (GUSB pseudogene 3)
- TBC1D19 (TBC1 domain family member 19)
- SYT17 (synaptotagmin 17)
- ZNF350 (zinc finger protein 350)
- TBKBP1 (TBK1 binding protein 1)
- ZBTB48 (zinc finger and BTB domain containing 48)
- PTPN9 (protein tyrosine phosphatase non-receptor type 9)
- GNG3 (G protein subunit gamma 3)
- PICK1 (protein interacting with PRKCA 1)
- GNG13 (G protein subunit gamma 13)
- RNF208 (ring finger protein 208)
- CTRL (chymotrypsin like)
- SPRY1 (sprouty RTK signaling antagonist 1)
- AKR1B1 (aldo-keto reductase family 1 member B)
- HOXC8 (homeobox C8)
- ZDHHC14 (zDHHC palmitoyltransferase 14)
- FAABTP (fatty acid amide binding transmembrane protein)
- PLEKHO2 (pleckstrin homology domain containing O2)
- DFFB (DNA fragmentation factor subunit beta)
- ATP8B2 (ATPase phospholipid transporting 8B2)
- NDE1 (nudE neurodevelopment protein 1)
- UBTD1 (ubiquitin domain containing 1)
- LIME1 (Lck interacting transmembrane adaptor 1)
- AIRE (autoimmune regulator)
- MOB3B (MOB kinase activator 3B)
- KCTD7 (potassium channel tetramerization domain containing 7)
- B4GALNT1 (beta-1,4-N-acetyl-galactosaminyltransferase 1)
- SERPINI1 (serpin family I member 1)
- HROB (homologous recombination factor with OB-fold)
- NR2F1 (nuclear receptor subfamily 2 group F member 1)
- CBL (Cbl proto-oncogene)
- PRKAA2 (protein kinase AMP-activated catalytic subunit alpha 2)
- TEP1 (telomerase associated protein 1)
- BCL11B (BCL11 transcription factor B)
- ARID3A (AT-rich interaction domain 3A)
- ZSCAN2 (zinc finger and SCAN domain containing 2)
- NALF1 (NALCN channel auxiliary factor 1)
